Gene list: MGS10 Rat extraocular age14d v birth PMID 15138310
Species: Rattus norvegicus
Database: Enrichr library SysMyo Muscle Gene Sets
Study: PMID:15138310
Set type: genes differentially expressed in disease samples or models against controls
Resource: http://sys-myo.rhcloud.com/

Up-regulated or higher (101):
- Aqp1 (aquaporin 1)
- Aqp4 (aquaporin 4)
- Mdh1 (malate dehydrogenase 1)
- Ndufa9 (NADH:ubiquinone oxidoreductase subunit A9)
- Mlf1 (myeloid leukemia factor 1)
- P2ry1 (purinergic receptor P2Y1)
- Cox5b (cytochrome c oxidase subunit 5B)
- Atp1a2 (ATPase Na+/K+ transporting subunit alpha 2)
- Smpx (small muscle protein, X-linked)
- Atp1b1 (ATPase Na+/K+ transporting subunit beta 1)
- Klf9 (KLF transcription factor 9)
- Suclg1 (succinate-CoA ligase GDP/ADP-forming subunit alpha)
- Capn3 (calpain 3)
- Havcr1 (hepatitis A virus cellular receptor 1)
- Grb14 (growth factor receptor bound protein 14)
- Cpt2 (carnitine palmitoyltransferase 2)
- Ndufs7 (NADH:ubiquinone oxidoreductase core subunit S7)
- Ndufa5 (NADH:ubiquinone oxidoreductase subunit A5)
- Acadvl (acyl-CoA dehydrogenase, very long chain)
- LOC100365047
- Tfrc (transferrin receptor)
- Afdn (afadin, adherens junction formation factor)
- Hadhb (hydroxyacyl-CoA dehydrogenase trifunctional multienzyme complex subunit beta)
- Myh2 (myosin heavy chain 2)
- Dnaja4 (DnaJ heat shock protein family (Hsp40) member A4)
- Sod2 (superoxide dismutase 2)
- Phax (phosphorylated adaptor for RNA export)
- Mpz (myelin protein zero)
- Cpt1b (carnitine palmitoyltransferase 1B)
- Cyb5a (cytochrome b5 type A)
- Ccng1 (cyclin G1)
- Uqcrc2 (ubiquinol cytochrome c reductase core protein 2)
- Plaat3 (phospholipase A and acyltransferase 3)
- Tango2 (transport and golgi organization 2 homolog)
- Pdhb (pyruvate dehydrogenase E1 subunit beta)
- Sod3 (superoxide dismutase 3)
- COX7BPRL6A1
- Slc2a4 (solute carrier family 2 member 4)
- Slc25a11 (solute carrier family 25 member 11)
- Chrne (cholinergic receptor nicotinic epsilon subunit)
- Hspb6 (heat shock protein family B (small) member 6)
- Ndufb11 (NADH:ubiquinone oxidoreductase subunit B11)
- Myh13 (myosin heavy chain 13)
- Atp5f1d (ATP synthase F1 subunit delta)
- Cpa1 (carboxypeptidase A1)
- Cd74 (CD74 molecule)
- Hsd11b1 (hydroxysteroid 11-beta dehydrogenase 1)
- Pygm (glycogen phosphorylase, muscle associated)
- Mt3 (metallothionein 3)
- Eno3 (enolase 3)
- Got1 (glutamic-oxaloacetic transaminase 1)
- F1LQE4
- Etfdh (electron transfer flavoprotein dehydrogenase)
- Alox15 (arachidonate 15-lipoxygenase)
- Pfkm (phosphofructokinase, muscle)
- Scd (stearoyl-CoA desaturase)
- Ndufb3 (NADH:ubiquinone oxidoreductase subunit B3)
- Cox8b (cytochrome c oxidase, subunit VIIIb)
- Eci1 (enoyl-CoA delta isomerase 1)
- Sycp3 (synaptonemal complex protein 3)
- Ldhb (lactate dehydrogenase B)
- Pvalb (parvalbumin)
- Fxyd1 (FXYD domain-containing ion transport regulator 1)
- Ndufs8 (NADH:ubiquinone oxidoreductase core subunit S8)
- Vegfa (vascular endothelial growth factor A)
- Gadd45a (growth arrest and DNA-damage-inducible, alpha)
- Tuba4a (tubulin, alpha 4A)
- Acadm (acyl-CoA dehydrogenase medium chain)
- Slc16a3 (solute carrier family 16 member 3)
- Scn1b (sodium voltage-gated channel beta subunit 1)
- Acsl1 (acyl-CoA synthetase long-chain family member 1)
- Msh2 (mutS homolog 2)
- Higd1a (HIG1 hypoxia inducible domain family, member 1A)
- LOC500877
- Fh (fumarate hydratase)
- Fabp4 (fatty acid binding protein 4)
- Atp5pf (ATP synthase peripheral stalk subunit F6)
- Acadl (acyl-CoA dehydrogenase, long chain)
- Ndrg4 (NDRG family member 4)
- Snrpn (small nuclear ribonucleoprotein polypeptide N)
- NDUFB2ECH1
- Sdha (succinate dehydrogenase complex flavoprotein subunit A)
- Fmc1 (formation of mitochondrial complex V assembly factor 1)
- Mfn2 (mitofusin 2)
- Wfdc1 (WAP four-disulfide core domain 1)
- Ndufv2 (NADH:ubiquinone oxidoreductase core subunit V2)
- F1MAG5
- Idh3g (isocitrate dehydrogenase (NAD(+)) 3 non-catalytic subunit gamma)
- Got2 (glutamic-oxaloacetic transaminase 2)
- Ndufa8 (NADH:ubiquinone oxidoreductase subunit A8)
- Lpl (lipoprotein lipase)
- Pxmp2 (peroxisomal membrane protein 2)
- Dlat (dihydrolipoamide S-acetyltransferase)
- Txnl1 (thioredoxin-like 1)
- Mdh2 (malate dehydrogenase 2)
- Il18 (interleukin 18)
- Ndufb5 (NADH:ubiquinone oxidoreductase subunit B5)
- Pdk4 (pyruvate dehydrogenase kinase 4)
- Vamp5 (vesicle-associated membrane protein 5)
- Pgm1 (phosphoglucomutase 1)
- Fabp3 (fatty acid binding protein 3)
